Set: tiletamine-6516
Species: Homo sapiens
Database: Harmonizome dataset CMAP Signatures of Differentially Expressed Genes for Small Molecules
Set type: small molecule perturbation
Association: gene-small molecule associations by differential expression of gene following small molecule perturbation
Measurement: gene expression by microarray

Increased expression (96):
SLC7A1, PPP1R2C, CDKAL1, SNRPN, CARD10, MYBPC3, WNT6, F5, DESI2, BCL2L10, VARS1, ELOA2, HP1BP3, KCNH6, ITIH2, ARTN, SPTBN5, FRMPD1, ZNF711, ETNK2, FRMD4B, RNASE1, LILRB3, SLC6A20, CCKAR,
PTAFR, PMP2, ZFAND5, OCA2, KLF13, TTLL1, ONECUT1, GSTA1, SAMD9, PLCL2, DCSTAMP, RGCC, RPL35A, HEYL, LONRF3, TLE1, HLA-DPA1, BDKRB1, OPRPN, TDRD12, NF1, H3C2, NR2C1, REM1, SEMA3B,
SH2D1A, RUNX1, FYB1, SPAG8, CALD1, TLN1, TRAK1, SHFL, PLCB1, SGCD, KCNE2, PIGO, REC8, ARC, TMEM212, CFHR4, CASP1, LRRC23, FBXW10B, CPB2, RGS9, ADAMTS5, TOP6BL, CDH6, IL1RN,
EGR1, SLC11A1, GYPB, GPR35, OPA3, XYLB, FUT6, IGF2BP3, CCDC198, LAMB4, HHAT, NIPAL3, STS, COL10A1, MIER2, ST3GAL6, EN1, KLF12, XDH, CSHL1, RGS12

Decreased expression (98):
ACTL8, AMDHD2, ANP32A-IT1, ARID3B, BBC3, BCAS1, BPNT2, BTD, C5AR2, CCDC186, CCND3, CCP110, CD83, CDK20, CDR2L, CHML, CHST8, CNN2, CNNM1, EMSY, FAAH, FAM110B, FAM131A, FBRS, FBXO22,
FGGY, FOXRED2, GABPA, GFPT2, GLI3, GNA13, GUSBP3, H4C1, HIRA, HMOX1, IDI2-AS1, IRS2, KCNN4, KCNS1, KIAA0753, KLHL21, KREMEN2, LMO2, LRP2, LYRM9, LZTR1, MANBA, MAP3K8, MBTPS2, MCC,
MECR, MITF, MRPL44, MTCL1, MYO1E, NECAP2, NKAIN1, NOL12, NPFFR1, NR1H3, OGDH, OSGEPL1, PADI1, PCDHB8, PCK1, PGAP1, PHC1, PODXL2, PPP4R3B, PUS7L, RBM23, RLN1, RNF146, RPL10L, RPS6KA1,
RTL10, SAV1, SGPP1, SKIC2, SLC12A9, SLC25A21, SLC26A6, STX2, SUV39H2, TARP, THBS3, TNKS2, TPST1, TUBGCP5, TUT1, UBQLN4, USP5, WDR18, WNT10B, ZNF141, ZNF430, ZNF573, ZNF623
